# PRRX1 SIRNA BT549 HUMAN GSE79586 RNASEQ DOWN

Organism: Homo sapiens
Source: ChEA3 benchmark signatures
Content: genes that go down after a single transcription factor is knocked out, knocked down or overexpressed (GEO study)

Genes (276):
LOX, IRAK1, ARPC1A, NAMPT, MTHFD2, RCN1, MICALL1, PRKDC, AP2B1, LARS1, CTSL, MAN1A1, NUP210, GOLGA4, LYPLA1, CFL2, SDCBP, MBNL1, IQGAP1, GARS1, COL4A1, TXNDC5, HSP90AB1, THBS1, ABL2,
CAMK4, TOP2B, HMMR, HNRNPH1, CAV1, DNAJC8, DYNC1H1, XPO1, ALDOA, AHNAK2, NNMT, MYBL1, NUP93, MT-ND5, FN1, TAGLN2, ECT2, NME2, EGFR, PRMT1, HSPA8, TMED10, TRIO, CXCL5, OSMR,
EI24, ANXA5, YARS1, ACTN4, MSN, NCAPD2, MACF1, DOCK5, PFDN5, IPO5, MAP1B, PRUNE2, PRSS23, CXCL1, HSPB1, ARHGEF2, ITGA3, RB1CC1, S100A11, COL12A1, ADAM12, ACTG1, FOSL1, TARS1, RAB27B,
PLOD1, CCT3, GRB2, SOD2, NUSAP1, AHNAK, CAMK2D, HIF1A, ASPH, TAOK1, ADAM9, ETS2, NR3C1, ASPM, TXNDC12, CHD3, ACLY, DDIT4, CNN3, TOP2A, SYNE2, SLC4A7, MYO1E, MAP1LC3B, KIF23,
CCN1, CLMP, ALCAM, MRPS15, CRIM1, PSMD11, SEPTIN7, SHC1, RTN4, ITGB1, NETO2, HSP90AA1, SERINC3, WARS1, CORO1C, SERINC1, CMTM6, SCARB2, ESYT2, ERRFI1, AARS1, HSPA1A, GSPT1, GAPDH, ANLN,
OAZ1, PKM, SLC22A5, FADS1, UCHL1, CDC27, BPNT2, TGFBI, EIF3C, VCL, UBE2H, TCP1, NT5E, EIF4A1, SDC4, ICAM1, DFFA, GNB4, ATF4, PHLDB2, LMNB2, ROBO1, CALR, SLC25A37, PRPF8,
B4GALT1, XPOT, SUMF2, KIRREL1, NOMO2, SLC39A14, AXL, EIF1, EIF6, COL4A2, MX1, INSIG1, UAP1, PSAT1, SMG1, TPM4, SEC23A, MMP14, CBX5, PGK1, MYBL2, FKBP4, HADHA, NAA50, HNRNPU,
SRRM2, HSPD1, PALM2AKAP2, API5, FDPS, PYGL, GANAB, P4HA1, TENT5A, SPTBN1, TLN1, HSPA9, G3BP1, FAM120A, PPP2R2A, SH3GLB1, CAPN2, CLDN1, GNG12, CKAP5, HSPA1B, IARS1, TPR, MET, QKI,
TACC1, MYO10, CDCP1, CHML, XPO7, NIBAN1, TMEM123, UBQLN1, DST, MTDH, FSTL1, DEPDC1, CRTAP, CALD1, LDHA, CD44, MTOR, GLO1, SQSTM1, HEXB, SACS, RAB7A, TASOR2, BCLAF1, PABPC4,
MT-CO1, MYH9, FADS2, CTSB, CD164, ABL1, KPNB1, HMGA1, FLNA, MT-CYB, NUFIP2, CAVIN1, TXN, IGFN1, PTP4A2, RPL15, MTCL2, KTN1, EPAS1, STC2, MRPL24, AZIN1, UBR4, FTL, HUWE1,
VDAC1, SPAG9, MKI67, DSG2, PTPN1, ENO1, RYK, PTPRF, GSTP1, CTNNAL1, NRAS, MTAP, BZW1, RPL19, RANGAP1, ACTR2, FKBP10, TM4SF1, CCNA1, SERPINE2, MT-ND4, CYCS, TPM2, CTDSP2, RPL8,
MAT2A
